Organism: Homo sapiens
Source: CM4AI KOLF21J CRISPRi Gene Perturbation Atlas, Harmonizome

Up-regulated genes (224):
NECTIN4, AWAT1, PCDHGB1, MMP12, GAD1, FUT5, OR56A4, CCR3, APOA5, TMEM139, BTC, CHI3L2, AGXT2, THRSP, DNAJC5B, EOLA1, CBX8, BCL2A1, GPR52, BNIP5, XPNPEP2, ZNF460, RHOQ, GPR20, MAP3K7CL,
CD248, GMCL2, OR9Q1, GRAP2, SMIM20, NHLRC1, PHOX2A, SGIP1, TCP11X2, RNF149, PRODH, AKR1C2, PLXNA3, P4HA1, STOML3, KCNA1, RXRG, ARHGAP20, VAV1, SLC37A2, SPMIP7, DIAPH2, RSAD2, SPTBN5, FBN3,
KCNA7, AFAP1, PIP, SCGB2B2, H3C14, ODC1, SLC9C2, LAMB3, TMEM40, CYP2A6, SERPINA11, EPCIP, TAL2, REN, AQP7, SAMD9, ONECUT3, PTGS2, ADAMTS20, THEM5, SCRN3, ITK, OR13G1, CCDC136, KRT86,
GOLGA6A, PSG8, RC3H1, KLK12, CGGBP1, KHDC3L, NAP1L4, IL6, SLC10A6, PRCD, THEMIS, SPATA25, ZNF256, VAX2, ALDH3B1, KHDRBS3, LAPTM5, GRM6, STYXL2, KHSRP, ZNF98, EPX, FATE1, R3HDM2, PRL,
DOK7, CNGB1, SLA2, PLXNB2, PCDHB11, KLHL35, CXCL2, KLHL6, ABCC9, ITIH6, CROCC2, BIRC7, KCTD17, GNA15, SEC61G, NRGN, HS3ST6, NACA2, C20orf96, ERVW-1, LRRK2, QPCTL, CIMIP2A, CSNK2A3, CHRD,
RETNLB, PRSS33, NAT2, PRRX1, KCNS1, ABCC11, SBSN, CHD1, TPRX1, ASTL, CAVIN3, PIGU, IRF5, ATXN10, C20orf202, CNTNAP4, GDF9, BAG6, PNLIPRP2, SNAPC3, IMP3, CATSPERZ, KCNC2, TCEAL2, PEAR1,
TNS4, TNIP3, CHMP1A, CIST1, CMTM5, OFD1, UCN, COL19A1, TMIGD3, CENPM, MSANTD5, PPP1R3G, SERPINI2, AREL1, KLB, C2orf66, CREB3L1, DNASE1L2, SLX1A, SH2D1B, NMUR2, EFCAB5, RGS13, DIPK1C, COX7B2,
MOK, MYEOV, MOCOS, LMNTD1, GTSF1, ATP23, ENPP5, DTD2, BLM, F11R, BLTP3B, CYP2C19, ADAD1, BNIP2, UGT1A8, KLHL7, ERFL, H4C14, ASB12, TAF7L, RELA, PCDHGB3, FAM181B, POSTN, OR5H14,
CISH, OTOF, PRR29, TFDP2, CSAG3, PAX9, PTGS1, CASP5, BCL7B, FAM9C, IL22RA1, TBX1, MYO5A, ASPNAT, LGALS12, LY96, OR2A1, SYCP2, ENPP6, DUSP29, SHISA9, TBX3, LOXHD1, TOPAZ1

Silenced gene: TMBIM6
